Iodophenpropit
Homo sapiens, Enrichr library LINCS L1000 Chem Pert Consensus Sigs

Set type: genes differentially expressed after treatment with a drug or compound
Resource: https://maayanlab.cloud/sigcom-lincs/#/Download

Up-regulated or higher (250):
DUSP4, CCND2, SRC, GAS6, LDOC1, TMEM106B, CST1, PANK3, LYVE1, INPP4B, IGFBP5, FDFT1, SQSTM1, EBP, SDCBP, OLFM4, PIK3IP1, KDM3A, CAMK2N1, ZMIZ1, ADGRG6, KYNU, ERG28, IDI1, TGM2,
FADS2, TMEM97, IDH1, ATP9A, CD99, NME4, DAB2, ZNF217, FDPS, ATXN1, TBL1X, RPS27L, DNAJC12, MN1, COMP, MAF, NCOA2, LSS, CEACAM5, MMD, PLTP, OLFM1, ORAI3, NOTCH2, GPNMB,
EPOR, BAZ2B, LAMB1, ALCAM, RNF11, LEPROT, CNIH4, NSDHL, KRT18, CFD, SC5D, GRN, DBI, PRKAR2B, RAB9A, TGIF1, ZMYND8, LPIN1, TESC, MDK, SPRED2, GPX2, TOB1, G6PD, PTGIS,
NUPR1, WIPI2, CNOT4, SLC7A8, TXNIP, ADM, LEPR, DEPP1, GJA1, SKAP2, KAT2B, APOD, MGP, GABARAPL1, RSRP1, PDZK1IP1, F2R, FN1, FABP4, C7, AKR1B10, LXN, NBPF10, VPS28, CALCOCO1,
MXI1, ARHGEF3, DEFB1, CYP51A1, CEACAM6, ARMCX3, KDM5D, SREBF2, RBM47, NPTN, ZBTB7A, GRB7, IARS2, ZBTB38, FCGRT, LDLR, TM4SF1, RNASE1, C1R, PEG3, GULP1, CITED2, SGMS1, COL14A1, AFF1,
ACOT9, HMGCS1, FADS1, AGR2, APLP2, FBXO21, PKP1, SFRP1, DHCR24, TM7SF2, ALDOC, RERE, NRIP1, AMIGO2, LPAR6, KLK10, CD46, SCD, QPCT, GSK3B, OAT, DCN, ACAT2, SST, HBP1,
LAMA5, PDE2A, MAP3K5, GPX3, DUSP3, TPSB2, ENPP1, PDGFA, CYP1B1, CHAC1, CST4, EP300, COCH, PLSCR4, KRT8, ARHGAP29, PLA2G2A, AK4, WDTC1, CST3, OPN3, HMGCR, ZNF148, IGFBP6, LY96,
PALM, LY6E, BNIP3, ITGBL1, SYBU, CTSA, LPIN2, MSMO1, MXRA5, PHF20, TFPI, ACSL4, CFB, HNRNPH2, BRD4, SQLE, PBX1, RNF6, CDK19, LBH, NR0B1, PLXNB2, GLUL, RGS5, UBQLN2,
TPP1, MAOA, CTSK, FAXDC2, CDKN1B, RAB5B, GNAS, GSTM3, ZEB2, TCAF1, TPD52L1, MINK1, EIF1AY, BNIP3L, INSIG1, ISYNA1, LCN2, UGDH, CASP10, TIMP1, FBLN1, STAG2, AKR1C3, CAMKK2, ECT2,
S100P, FASN, PDGFRL, PERP, CCNG2, ITGB4, FILIP1L, JUND, PDE1A, BMP4, NFIB, DUSP5, CLCA2, PFDN4, GALNT3, DHCR7, CAST, GBP2, ACACA, ITGA8, SLC30A1, FOXO4, GDF15, TPSAB1, MYH11

Down-regulated or lower (247):
ABCE1, ABCF2, ABHD17B, ACTA1, AKR7A2, ALPL, APEX1, ASRGL1, ATG101, ATP5F1C, AZGP1, B4GALT7, BBOX1, BCL2A1, BCS1L, BOP1, C1QBP, CADM1, CAPN3, CCDC59, CCT2, CCT8, CD19, CD59, CD83,
CDC123, CDH2, CFAP20, CFAP298, CHI3L1, CHI3L2, CMC2, COL9A3, CORO1A, COTL1, CRABP1, CSRP2, CTPS1, CX3CR1, CYB561, CYP4B1, DDX10, DDX21, DDX39A, DMD, DNAJC9, DRC9, DUSP2, E2F5, EGFL6,
EIF5, EIF5A, ELAVL1, EMC8, EMX2, ENPP2, EXOSC2, FABP5, FABP6, FAM107A, FAM216A, FDX1, FOLR1, FOSB, FXN, GART, GCH1, GDI2, GFPT2, GLRX5, GNA13, GNL3, GRPEL1, GTPBP4, GYG1,
HLA-DPA1, HLA-DQB1, HNRNPAB, HOXB6, HPGD, HSPA14, HSPA8, HSPD1, HSPE1, ID1, ID3, IFI6, IFRD1, IFRD2, IL1B, ILF2, IMP4, ISG15, IVNS1ABP, JUN, KIF5C, LAPTM5, LCP2, LDHB, LOXL2,
LPXN, LSG1, MAGEA12, MAGEA3, MAGEA6, MAGOH, MAK16, MAMLD1, MB, ME2, MICAL1, MRPL20, MRPL39, MRPL57, MRPS12, MRPS16, MRTO4, MT1E, MTPAP, MTRR, MYBPC1, NARS2, NDRG2, NDUFAF4, NEBL,
NECTIN3, NGRN, NOC3L, NOLC1, NOP16, NOP2, NPRL2, NR4A2, NREP, NXT1, ODC1, OXA1L, PAX5, PDSS1, PFDN2, PFKP, PHLDA2, PIK3CD, PLBD1, PLCG2, PLK1, PLP1, PMP2, PNO1, POLE3,
POLR1E, POLR3G, POLR3K, POP5, POSTN, PPA1, PPP1R15A, PRMT1, PRMT5, PRPF4, PRPS1, PRR7, PSMD6, PTGER4, PTH2R, PUF60, PUM3, PWP1, PWP2, PXMP2, RBBP8, RCAN1, RELB, RER1, RGCC,
RGS10, RGS2, RMDN1, RNASEH1, RNF138, RPP38, RPP40, RRAS2, RRP12, RRP8, RRS1, RSL1D1, RUVBL1, S100A8, S100B, SAMHD1, SCGB2A1, SERPINA1, SET, SFTPD, SHB, SIVA1, SLC16A1, SLC17A6, SLC1A1,
SLC25A11, SLC25A32, SLC2A5, SNRNP25, SPATS2L, SPIB, SPOUT1, SRM, SRPRA, SRPRB, SRSF6, SSR3, STK10, STK17A, STUB1, TASOR2, TBX2, TCL1A, TCTA, TDO2, TEX10, TIMM10, TIMM23, TMEM14A, TMEM176A,
TMEM176B, TMEM230, TMEM50B, TMPRSS3, TMX2, TNFRSF12A, TNNC1, TOR1A, TUBB2A, TUBB2B, TUBB4B, TXNL4A, U2AF1, UBE2G2, UBE2S, USP16, VCPKMT, WDR3, WFDC2, YME1L1, ZIC1, ZPR1
